# CPC018 A375 6H-BRD-K41557448-10.0

Organism: Homo sapiens
Source: Enrichr library LINCS L1000 Chem Pert
Set type: genes differentially expressed after treatment with a drug or compound
Resource: https://clue.io/

Up-regulated or higher (25):
CRB1, DCSTAMP, DSN1, SLC27A3, NOX1, ASB4, NR0B2, KAT7, MAPRE3, PRY, OSBPL7, ASMT, INO80B, ATP6V0E1, OR7A5, NPBWR2, AKAP13, NR0B1, EPS8, SPICE1, KHDRBS3, PPP2R5D, CNPY3, MDN1, ARID4B

Down-regulated or lower (11):
- NOX4 (NADPH oxidase 4)
- AMDHD2 (amidohydrolase domain containing 2)
- ATF1 (activating transcription factor 1)
- TMT1A (thiol methyltransferase 1A)
- CEP135 (centrosomal protein 135)
- LAMB4 (laminin subunit beta 4)
- TRAM2 (translocation associated membrane protein 2)
- CDKN2D (cyclin dependent kinase inhibitor 2D)
- PCBD1 (pterin-4 alpha-carbinolamine dehydratase 1)
- APPBP2 (amyloid beta precursor protein binding protein 2)
- CALU (calumenin)
